Organism: Homo sapiens
Source: Enrichr library LINCS L1000 Chem Pert
Set type: genes differentially expressed after treatment with a drug or compound
Resource: https://clue.io/

Up-regulated or higher (91):
BAG3, BEX3, BACE2, STXBP2, ASS1, VWA5A, IL7R, NNT, AZU1, NXF3, AFF1, NPTX2, CCNB2, STAR, TXNIP, RBL2, IRS2, CDK19, LCN2, FCGBP, CLCA1, WFDC2, FAM13A, GADD45B, TPP1,
HSPA8, H2BC8, AMACR, HSPB1, OGDHL, RAB17, FZD2, MDK, BRD8, C1orf115, SLC25A14, DLK1, QPRT, SPON2, MYO6, EHF, CELF2, CRISP3, MUC5B, MAGED2, MS4A3, ABHD4, MAGEA12, SERPINH1, HSD17B11,
MAOA, GLUL, CTSG, SPR, LYZ, RNF130, NEAT1, RASGRP1, GOLGA8A, AKAP9, HECA, BID, ERBB2, KLHL24, TCN1, MUC4, WIPI1, CCNG1, OBSL1, SELENBP1, UGT2B15, TOX, POLR1D, UCP2, BEX1,
CDK5RAP3, ANO10, SOX4, IFI27, CEBPA, PDZK1IP1, FOXO4, PIK3IP1, GLRX, ERBB3, ALCAM, HSPH1, DDX42, XIST, RB1CC1, PDIA5

Down-regulated or lower (85):
- CD200 (CD200 molecule)
- TIPARP (TCDD inducible poly(ADP-ribose) polymerase)
- NIBAN1 (niban apoptosis regulator 1)
- POLE2 (DNA polymerase epsilon 2, accessory subunit)
- MPZL2 (myelin protein zero like 2)
- TSPAN4 (tetraspanin 4)
- SORD (sorbitol dehydrogenase)
- RPS11 (ribosomal protein S11)
- ARF6 (ARF GTPase 6)
- PCNA (proliferating cell nuclear antigen)
- EIF5A (eukaryotic translation initiation factor 5A)
- IFIT5 (interferon induced protein with tetratricopeptide repeats 5)
- KCNE4 (potassium voltage-gated channel subfamily E regulatory subunit 4)
- EIF1AX (eukaryotic translation initiation factor 1A X-linked)
- EIF4EBP1 (eukaryotic translation initiation factor 4E binding protein 1)
- ARPP19 (cAMP regulated phosphoprotein 19)
- UBE2C (ubiquitin conjugating enzyme E2 C)
- KLF4 (KLF transcription factor 4)
- ECM2 (extracellular matrix protein 2)
- MYC (MYC proto-oncogene, bHLH transcription factor)
- PTGIS (prostaglandin I2 synthase)
- HBB (hemoglobin subunit beta)
- EREG (epiregulin)
- SLC5A6 (solute carrier family 5 member 6)
- TRAPPC4 (trafficking protein particle complex subunit 4)
- GINS1 (GINS complex subunit 1)
- PAICS (phosphoribosylaminoimidazole carboxylase and phosphoribosylaminoimidazolesuccinocarboxamide synthase)
- HOPX (HOP homeobox)
- RGS5 (regulator of G protein signaling 5)
- NOLC1 (nucleolar and coiled-body phosphoprotein 1)
- RAB20 (RAB20, member RAS oncogene family)
- FEN1 (flap structure-specific endonuclease 1)
- PLN (phospholamban)
- RFC2 (replication factor C subunit 2)
- SOWAHC (sosondowah ankyrin repeat domain family member C)
- MYLK (myosin light chain kinase)
- CXCL13 (C-X-C motif chemokine ligand 13)
- NXT1 (nuclear transport factor 2 like export factor 1)
- EDNRA (endothelin receptor type A)
- HK2 (hexokinase 2)
- FAS (Fas cell surface death receptor)
- SRM (spermidine synthase)
- MTHFD2 (methylenetetrahydrofolate dehydrogenase (NADP+ dependent) 2, methenyltetrahydrofolate cyclohydrolase)
- PPARG (peroxisome proliferator activated receptor gamma)
- ADK (adenosine kinase)
- PTGS2 (prostaglandin-endoperoxide synthase 2)
- MCM2 (minichromosome maintenance complex component 2)
- FABP5 (fatty acid binding protein 5)
- CDC42 (cell division cycle 42)
- TYMS (thymidylate synthetase)
- ID3 (inhibitor of DNA binding 3)
- TMEM158 (transmembrane protein 158)
- SRSF6 (serine and arginine rich splicing factor 6)
- WDR43 (WD repeat domain 43)
- NOC3L (NOC3 like DNA replication regulator)
- PPP1R3C (protein phosphatase 1 regulatory subunit 3C)
- SPARCL1 (SPARC like 1)
- TFAM (transcription factor A, mitochondrial)
- PNP (purine nucleoside phosphorylase)
- IER3 (immediate early response 3)
- FABP4 (fatty acid binding protein 4)
- DTL (denticleless E3 ubiquitin protein ligase adapter)
- CDK1 (cyclin dependent kinase 1)
- IGF1 (insulin like growth factor 1)
- EMP1 (epithelial membrane protein 1)
- MCM4 (minichromosome maintenance complex component 4)
- FRZB (frizzled related protein)
- EIF4E (eukaryotic translation initiation factor 4E)
- ID1 (inhibitor of DNA binding 1)
- SFN (stratifin)
- PNO1 (partner of NOB1 homolog)
- CCND2 (cyclin D2)
- EGR2 (early growth response 2)
- CPE (carboxypeptidase E)
- IFI44L (interferon induced protein 44 like)
- POLR1G (RNA polymerase I subunit G)
- CREB1 (cAMP responsive element binding protein 1)
- DUSP6 (dual specificity phosphatase 6)
- AK4 (adenylate kinase 4)
- PHLDA1 (pleckstrin homology like domain family A member 1)
- CCNF (cyclin F)
- EGR1 (early growth response 1)
- TCF4 (transcription factor 4)
- DDX21 (DExD-box helicase 21)
- OGN (osteoglycin)

Set: LJP006 HT29 24H-geldanamycin-1.11
